Organism: Homo sapiens
Source: CM4AI KOLF21J CRISPRi Gene Perturbation Atlas, Harmonizome

Up-regulated genes (221):
CD226, OSTN, S100A3, COPZ2, CACNA1F, SLC30A2, C1QL3, SERINC4, AFM, LY6G6C, KCNE2, SCN5A, LCNL1, ARMC12, COXFA4L3, TCIRG1, GMNC, KCNK4, ABCB11, FBXO47, LRRC71, CXCR4, DRD2, GLB1L, GPRC5D,
ASCL5, STX11, ITPKA, DNAI2, BEX3, ATP6V1E2, KCNK9, DNAH9, MYMX, RPS18, CDHR5, NFILZ, CSRP3, ZAR1L, IQCM, ARPC3, PLS3, TRIM73, EFCAB12, GP2, SCRG1, DIRAS3, NOX3, ZNF844, CHCT1,
VSTM5, YWHAG, SMC3, GUCY1A1, CREB3L3, TKTL2, VIM, ODF1, UGT2B17, NKX6-1, CINP, CD300LF, ASCL2, MMP3, CIMIP4, LEAP2, CLEC4C, NIPAL4, ISL2, CCDC166, WFDC10A, VTCN1, C8orf74, CHRD, HHEX,
OIT3, LILRA6, C1QTNF9, SPATA22, SLC6A2, MS4A13, RTCA, DMTN, SLA2, ZAN, ODF4, MTURN, SCGB3A1, CAMK2A, TBC1D3B, GHR, LRTM3, OTP, PTP4A1, MLLT10, EXTL1, PIWIL3, EPB41L4A, HTT, AKR7L,
GRXCR1, ADAM21, PJA1, MYEOV, GCSAML, SELP, PF4V1, PRIMPOL, CSDE1, EMP1, ICAM4, OR8D4, PRSS36, P2RY8, MYO1A, ASB5, TTC21A, TMPRSS6, S100A5, C1QTNF9B, GOLGA6D, KAZALD1, TMEM31, MYL2, PTGS1,
TM7SF2, SI, MYOZ2, CAPN9, CRTAC1, GAGE10, C22orf42, SLC36A2, CIMIP2A, MUC22, PBOV1, CYP4F8, SYT13, GSTA2, ARSI, COPG2, F2, MAPK11, GSC2, ANXA8, PEX11A, LYST, CACNA2D4, NDUFAB1, RUNX3,
POU6F2, CTXN2, B4GALNT2, TM4SF1, RSPH4A, TNFRSF14, WFDC13, NMBR, TSHZ1, AJM1, RPS3, LPCAT4, ARHGAP39, SPAM1, MSMB, SPMIP9, FAM229A, ZFYVE21, ZCCHC12, GOLGA8K, LAMB3, FAM9C, SDS, CCN6, ULK2,
GPR17, TEX12, RECK, SLC35F2, SLC22A13, SULT1C3, PSAPL1, CACNA1S, CALML6, CATSPERQ, LCN15, FGD2, MAGEA2B, PLPP4, ZBTB33, HBZ, UBE2L5, HNF1A, ASB4, UNC13C, STING1, CHRDL2, CX3CL1, C1GALT1C1L, MAEL,
ODAM, MFAP5, ZNF582, RNF224, CD86, COPS4, CRYBG1, GATA4, ZC2HC1B, C5orf46, TBC1D3L, OR6B1, AGBL4, GLOD5, XKR3, NPFFR1, GRXCR2, SLC43A1, SHISAL2B, FSTL4, TULP1

Silenced gene: NADK2
